# SLCO4A1

Organism: Homo sapiens
Source: Harmonizome dataset LINCS L1000 CMAP CRISPR Knockout Consensus Signatures
Set type: gene perturbation
Association: gene-gene associations by differential expression of gene A following perturbation of gene B
Measurement: gene expression by L1000 assay

solute carrier organic anion transporter family, member 4A1.  (NCBI Entrez Gene Database, 28231)

Increased expression (249):
NFATC3, IRS2, KLK10, COQ8A, S100P, IFI44, MX1, MMP7, GOLM1, CLGN, TACSTD2, ALOX5, MRPS16, IFI44L, IFIT1, GLOD4, FXYD3, LTF, BIRC3, LAMP3, SLPI, CLEC11A, CYP1B1, QPCT, BCL2A1,
RELB, CXCL8, HSPA1A, ALOX5AP, XIC, CLIC5, MT1X, NXN, PITX3, EGR1, CSRP3, LY75, SULT1C2, LCN2, AZGP1, SLC1A1, MX2, VEGFA, TIMM22, PPP1R15A, IFIH1, KRT7, ISG15, PSMB9, TWIST1,
NOX4, FOSL2, PEG3, CHI3L1, JUNB, TNFSF10, HDAC9, IFRD1, TRIB3, PLK2, ADGRE5, CDK14, RNF144A, S100A9, MYBPC1, MT1G, ARMCX1, BTG1, CTSH, RGS4, TMPRSS4, ATF3, CDKN1A, MVP, TIMM9,
CCL20, PLA2G4C, MT1F, PRAME, ANXA3, ARHGEF3, RRAGD, IFI27, CCN2, CXCL1, GDF15, KLHL24, HERC6, CALB1, GPRC5A, KRT81, MAGEA3, SERPINA1, SLC7A7, ACSL1, STAT1, RND3, TFPT, SULF1, XAF1,
INHBA, S100A12, PRKCA, MSMB, GOLGA8A, PLAUR, COX7A1, TCN1, ANXA1, MSLN, TSPAN8, CXCL13, WT1, GSTP1, TNFAIP3, IFIT3, USP18, INAVA, G0S2, C5AR1, UBE2L6, KLK6, RASGRP1, CDC42EP3, SP100,
GABRP, ADGRL2, PSMB8, C1orf115, CEMIP, S100A8, MT1H, ASNS, NRCAM, ACTN1, ENDOD1, RAB11FIP1, HSPB1, GADD45A, FIS1, MAL, TMC5, MT1E, CYP4B1, HSPH1, MT1HL1, PARP12, AKAP9, DUSP5, NCF2,
KLK11, CIAO3, MAMLD1, SNX11, ACADVL, NT5E, PNMA8A, BCL2L1, SLC7A1, TRIB2, POU2AF1, OSBPL10, IRF9, CFB, TIPARP, MICAL2, JUN, PEG10, BTG3, PIEZO1, LEF1, GUCY2C, CFDP1, DRC9, MAP9,
CD55, H2AC25, GRAMD2B, CHST11, IL1B, PLAAT1, DMXL2, TGM2, LIMK2, ACAA1, PSAP, EHD1, DNAJC9, THEMIS2, CEBPG, ELANE, ATG101, SPR, ABLIM1, ORC5, DKK1, RABGGTB, LRRC15, C7, KLF11,
GSDMB, AOC1, ITGAM, ABHD2, ZNF331, ME3, RGS10, DEPTOR, CTSD, BUD31, NEU1, STUB1, VGLL4, FPR1, PTEN, KLK5, MORC4, HPCAL1, PLCL1, EPCAM, LAMC2, CD40, ANXA11, IRF7, FLRT3,
F5, NQO1, HPGD, ARPC1B, HSPA12A, ZDHHC6, ICAM1, ANKRD28, EXT1, SPOCK1, TGFA, PAWR, GALNT7, CXCL3, MUC16, IFIT5, PKN1, HBEGF, PLAAT4, EMX2, GRB7, SCGB1D2, TMPRSS2, RPL10

Decreased expression (250):
GAPDH, MAP7, SELENOP, CXCL14, CLU, RGS5, TFPI, PRDX2, CASP2, FOXF1, CHEK2, UGT2B17, OLFM1, SIRT3, CLCA1, ENO1, ACAT2, CGA, ACTB, IFITM1, EIF1AY, PLA2G2A, LPAR1, KDM5D, EIF2S3,
ITM2A, CFD, HBB, PDGFD, CPS1, FRZB, PTK2, GAL, SPINK2, LSM5, CDCA4, SLC27A2, PGAM1, RBBP4, AKR1C1, UGT2B15, CFH, CEACAM5, TSPAN13, HNRNPL, PRDX4, DCLK1, ACKR3, SLC39A8, KRT13,
LGALS1, IKBKE, AQP1, DNMT3B, FGFR3, SPINK5, MPZL2, HMGB3, CLEC3B, IFITM2, CRLF1, SPINK4, L1TD1, HMGN3, EPHB2, GNG11, PXDN, CADM1, DEFA6, MN1, ZG16, SDC2, CD36, ANP32E, MSN,
TUBB2A, MFAP4, IFITM3, SYNGR3, AKR1C2, CCNA2, COPS4, CYP2J2, PIGR, RPA3, PPA2, IGFBP5, MYH11, ADH5, EIF4G2, TMT1A, PRKAR2B, IMPA2, FSTL1, FCGBP, PDGFRL, PTGIS, AUTS2, MAPT, UGT2A3,
AKR1B1, CALML3, B3GNT1, CXCL12, ASPH, CD81, PTMA, RCN2, HBD, TOR1AIP1, SPARCL1, SEC23A, NDN, SELENBP1, LTBP1, CD99, NUP43, COXFA4, JCHAIN, NPY1R, CAPRIN1, COX7A2, ADM, ELN, CACNA2D2,
DPYSL3, AGT, RBM3, PLIN1, CTNNB1, SLC17A3, SH3BGRL, FOXF2, STT3A, PRPH, ACTG2, SET, TRA2A, FXYD1, SPARC, NDUFA6, CASP1, CSE1L, COL4A6, SLC6A3, CTR9, CTSC, SRP9, GRAMD4, SPTSSA,
DCPH1, VPS35, TDP1, TBL1XR1, FASN, PHACTR2, EIF5A, KPNA6, FUT8, SFN, HAND1, DEFA5, COL4A5, RPS4Y1, HNRNPK, PFDN4, PKP1, SEPTIN10, SLC37A4, MAP2K6, KRT6B, APIP, PSMA1, COL1A2, ARHGEF40,
ABCB1, GLUL, UBE2D3, MUC2, GTF2H5, COMMD8, SEPTIN7, SNRPG, DLK1, DNASE1L3, KRT5, NES, GTF2H2B, PRR11, PERP, SFPQ, CHMP6, MMP12, FN1, SLC30A1, TIMP3, ENPP1, PCYOX1, SPRR3, SNHG14,
ATP8B1, TBX3, CEP170, MCF2L, RNASE1, ZNF207, PPP3CA, XRCC5, RPL11, PPP1R3C, TFDP1, HSBP1, RBX1, THBS1, PSMD10, NDUFB6, RASL12, NAP1L4, FUCA1, ITGA7, SUV39H1, ARHGDIB, PSMD11, NOX1, TYROBP,
DDX17, LDHA, ZNF160, FABP5, FTO, HMGN5, ADH1C, ZNF721, COL9A3, DYNLT1, VWF, HPRT1, HPX, CPE, SCGN, TALDO1, LEFTY1, GLYAT, SRRM1, SLC7A11, SLC25A3, FAM162A, MAN2A1, GPR37, ESD

Link: https://ncbi.nlm.nih.gov/gene/28231
